Organism: Homo sapiens
Source: Enrichr library LINCS L1000 Chem Pert
Set type: genes differentially expressed after treatment with a drug or compound
Resource: https://clue.io/

Up-regulated or higher (28):
ALDOB ANKRA2 APRT ARF6 ATF1 ATP2A3 ATP9A CD84 COCH DHX29 DKC1 GPR22 HBS1L HEMK1 KARS1 KAT7 KHDRBS3 KLF3-AS1 MOG P2RY13 POU3F2 PRY PTK2B RB1 RELB
STX1A ZNF821 ZNF83

Down-regulated or lower (11):
- ACOX1 (acyl-CoA oxidase 1)
- ASPH (aspartate beta-hydroxylase)
- ATP5MJ (ATP synthase membrane subunit j)
- CAMSAP1 (calmodulin regulated spectrin associated protein 1)
- CEP70 (centrosomal protein 70)
- DPY19L2P2 (DPY19L2 pseudogene 2)
- DR1 (down-regulator of transcription 1)
- FAM50A (family with sequence similarity 50 member A)
- PDE4DIP (phosphodiesterase 4D interacting protein)
- PLEKHJ1 (pleckstrin homology domain containing J1)
- SMC3 (structural maintenance of chromosomes 3)

Gene list: CPC009 PC3 24H-BRD-K76595177-10.0
